BRD-A18411371_2-[(chloroacetyl)(3-chlorophenyl)amino]-N-cyclohexyl-2-(4-methoxyphenyl)acetamide_PC3_24.0_h_10.0_um
Homo sapiens, Harmonizome dataset LINCS L1000 CMAP Signatures of Differentially Expressed Genes for Small Molecules

Set type: small molecule perturbation
Association: gene-small molecule associations by differential expression of gene following small molecule perturbation
Measurement: gene expression by L1000 assay

Increased expression (21):
SELENOP CHI3L2 GPNMB GATM CXCL1 1060P11.3 IGFBP3 CYP1B1 CXCL8 STC1 NQO1 HSPA1A CDH3 GDF15 BTG1 CDH1 UCHL1 KCNJ16 SERPINA3 SQSTM1 PAWR

Decreased expression (32):
TGFB1, MFAP2, PMP22, VCAN, H4C3, SST, STIP1, S100A4, FSD1, ENC1, ETV1, EIF5A, RGS2, CD36, COL5A1, SPON1, SHB, PAFAH1B1, ARHGEF3, LUM, CILP, ZBED2, YWHAE, CLEC2B, THBS2,
IGFBP6, F2RL1, TNNT1, COL1A1, COL3A1, MCL1, WFDC2
